paclitaxel homo sapiens gpl570 gse11552 chdir
Homo sapiens, Enrichr library Drug Perturbations from GEO 2014

Study: GSE11552
Set type: genes differentially expressed after treatment with a drug or compound
Resource: http://www.ncbi.nlm.nih.gov/geo/

Up-regulated or higher (122):
COL4A1 RPL28 RPS10 ATP5MK RPS20 SPARC RPS2 KPNA2 AKR1B1 RPL7AP12 TIMM23 CALM2 RPL6 DCAF6 P4HB CCDC73 RPL23 NCKAP1 RPL41 MT1X NEAT1 PABPC1 ZFAND2A MT1H RPL26
ANXA1 ATP5F1E ITM2B COL6A1 ACTB CD63 SUMO2 CALD1 RPL19 EIF3C MT-CO1 GAGE2A HNRNPA3 ACTG1 GAPDH HLA-A S100A11 ATP5ME SAT1 EEF1A1 POMP OSTM1 TPM1 AMIGO2 MAGEA6
MLLT11 RTN4 RPS9 APP MT1E BTG3 RPS7P11 UBC SUB1 SLC38A2 CCDC59 MYL6 PFDN5 HSPD1 FN1 LGALS3 HLA-C B2M ERH THBS1 RPL22 MT1G UBB TMEM14B RPS25
RPS27 MIB1 TUBB3 NDUFC2 MT1HL1 H3-3B ARF4 TPT1 EMC7 TMA7 HSP90B1 SRPRA GPX1 YWHAB CNBP PPIB HMOX1 RPS19 LIMS1 IGFBP7 DIPK1A RPL8 RPS14 CTAG2 TUBA1B
HSPH1 RARS1 CALM1 TMED9 RPL39 TUBA1A CXCL8 CFL1 MAP1B DYNLL1 TNPO1 NEDD8 MAGEA3 PPIA HDLBP CRA SNRPG COX7A2 HMGN1 MT2A LOC728026 NPM1

Down-regulated or lower (231):
ABL2, ACTB, ANKRD10, ANKRD20A13P, AP1S2, ARF1, ARPC2, BZW2, CALD1, CALM1, CCN1, CCND1, CCT2, CCT6A, CCZ1B, CELF1, COL11A1, CORO1C, CS, CSTB, CTAG1A, CTBP2, CUL3, CXCL1, DAZAP2,
DDX39A, DDX39B, DDX3X, DENR, DIMT1, DKC1, DKK1, DNAJA3, DNAJB1, DUSP4, DUT, EDN1, EEF1A1, EEF1B2, EEF2, EIF1, EIF1AX, EIF3L, EIF4A1, EIF5, EIF5B, ENC1, EPRS1, ETS1, F3,
FH, FOLR1, FOSL1, FRMD4A, FTH1, FXR1, GADD45B, GAGE12D, GAGE12F, GAGE12I, GAGE3, GAGE6, GBP1, GCLM, H3-3B, H3P6, HACD3, HCG_1749005, HCG_39912, HDGF, HMGB1, HNRNPA1, HNRNPA2B1, HNRNPD, HNRNPDL,
HNRNPK, HP1BP3, HPCAL1, HSP90AA1, HSP90B1, HSPA1B, HSPA6, HSPA9, KIAA1143, KPNB1, KRT18, LAMB1, LAMTOR3, LATS2, LDHB, LIF, LIMA1, LOC339047, LOC399491, LUC7L3, LYRM2, LYST, MALAT1, MAP1LC3B, METTL17,
MIF, MIR21, MORF4L1, MORF4L2, MT-ATP6, MT-CO2, NACA4P, NAP1L1, NBN, NBPF10, NBPF11, NDUFA1, NDUFB4, NEAT1, NIFK, NKTR, NONO, NOP58, NORAD, NPIPA1, NSD3, NUCKS1, PABPC1L, PDHB, PFDN6,
PILRB, PNPT1, POLR2J, PPIG, PRDX6, PSMA4, PSMC2, PSME2, PTGES3, PTMA, PTN, PTPRO, PTTG1, PWP1, RAB2A, RAN, RANBP1, RASAL2, RASEF, RBM25, RBPJ, RCAN1, RHEB, RNF145, RO60,
RPL10A, RPL12, RPL13A, RPL13AP5, RPL14P1, RPL15, RPL22, RPL23A, RPL27A, RPL29, RPL3, RPL31, RPL32, RPL35A, RPL4, RPL5, RPLP0, RPLP2, RPN2, RPS13, RPS15, RPS16, RPS24, RPS26, RPS27L,
RPS3A, RPS4X, RPS5, RPS6, RPS8, RRS1, RSL24D1, S100A10, SCG5, SET, SHMT2, SLC20A1, SLC26A2, SLC39A11, SMS, SMURF2, SNAI2, SNAPC1, SOX9, SPEN, SRGN, SRP72, SRSF2, SRSF3, SRSF7,
SSB, SSX1, TAX1BP3, TIMP3, TMED10, TMEM135, TMEM14B, TMSB4XP8, TOMM6, TPR, TRIO, TRMT112, TUBA1B, U2AF1, UBA52, UBE2D3, UBL5, UBXN4, UGCG, UQCRB, UQCRH, VMA21, WDR75, WSB1, XIST,
XRCC6, YBX1, YWHAG, ZFAS1, ZNF207, ZNF692
